Gene list: lomefloxacin
Species: Homo sapiens
Database: Harmonizome dataset LINCS L1000 CMAP Chemical Perturbation Consensus Signatures
Set type: small molecule perturbation
Association: gene-small molecule associations by differential expression of gene following small molecule perturbation
Measurement: gene expression by L1000 assay

Decreased expression (2):
- CRK (CRK proto-oncogene, adaptor protein)
- ATP6V1D (ATPase H+ transporting V1 subunit D)
